Organism: Homo sapiens
Source: Harmonizome dataset LINCS L1000 CMAP CRISPR Knockout Consensus Signatures
Set type: gene perturbation
Association: gene-gene associations by differential expression of gene A following perturbation of gene B
Measurement: gene expression by L1000 assay

Increased expression (250):
MLLT11, AKR1C2, AKR1C1, HMOX1, AKR1C3, PIR, LTF, AKR1B10, LGALS8, SCGB2A2, TGFBR3, MATN2, WFS1, SCPEP1, GJA1, NID1, CLEC2B, TUBB2A, CSRP2, S100A9, ME1, SRGN, ADAMTS5, CLTB, GPC3,
NSDHL, SELENOP, AQP1, DCN, PLS3, NTRK2, FABP4, ABCA8, SCGB1D2, WWTR1, GABARAPL1, UCHL1, HSPB8, HSPA1A, TFRC, GCLM, IFI44, CLU, ECM2, GCH1, OGN, GPM6B, PSMD2, S100A7, HERC5,
TUBB2B, LORICRIN, HOXA5, S100P, S100A8, CD99, IDE, LRRC17, SOD1, CEACAM1, UCP2, PSMD12, TSPAN6, LYPD3, ATP6V0E1, IFI44L, VCP, MSX1, CETN2, NXT2, ABHD4, TAC1, ABCG2, VPS35, CX3CR1,
BLVRB, SERPINB5, FBLN1, TCN1, SPARCL1, SEPTIN10, ANXA2, BTG3, KCTD9, CEACAM6, CFB, TSPYL2, GPX3, PROM1, GATM, MAN2B1, SRPX, SLC46A3, MX1, PCSK5, DMD, UFD1, SLC18A1, MTUS1, PSMC2,
YES1, BAG3, SQSTM1, TMEM255A, CGRRF1, GRN, ABCF3, PIEZO2, GAB2, CD55, SFRP4, ATP1B3, CCL4, MCUR1, TSPAN7, CD36, C1orf115, ANXA7, EGFL6, GSTA1, PDGFRL, MICA, HSPA9, GLA, HEY1,
SYNM, FASTKD5, COL21A1, ADAM28, LOX, GTF2B, ABCC5, CBR3, PSMD11, DCLK1, DRC9, ADAM12, CYP4B1, COL5A2, GOLT1B, PSMD1, MPPED2, PALMD, DHCR7, RCAN1, SOAT1, CHI3L2, PRDX1, IFRD1, MFAP3L,
GSR, GADD45A, GRIA2, KRT2, NDRG1, SUPV3L1, WLS, GBE1, DKK1, ZW10, ACADVL, GRAMD2B, SLC9A6, ADM, ARID4B, ALAS1, ITM2A, COPS2, STK10, PDZRN3, SPP1, STOM, PLIN2, IL18, MAN2A1,
ASAH1, PDGFD, C1S, TIMP4, EMP2, TP63, LHFPL2, BNIP3L, IFNGR1, RNASE3, NFE2L1, LCN2, EPHX1, CPD, HSPA4L, EMC3, STAM, SAR1B, DNAJB4, MYO6, MIR22HG, C1QB, MBNL2, CCL5, TXNL1,
PSMD14, DST, KDM3A, SQOR, SERINC1, IL2RG, MAPK6, MSRB1, CDKN1B, TFDP2, SNX13, OLR1, ACSL1, MINK1, CXCL8, GPR137B, STK38L, AADAC, DEPP1, PHTF1, RBM25, S100B, MAN1A1, RAPSN, IFIT1,
KRT23, HBP1, SKP1, GPI, NAT1, NTS, GOLGB1, EDNRB, DEFA4, TMEM50B, CNN3, CD164, TBC1D9, USP16, SULT1A1, OFD1, PDZD2, CNOT4, AMPH, HMBOX1, MARCHF3, CALML3, PSMA6, TNXB, GCLC

Decreased expression (249):
RBM3, IRS2, NT5E, GALE, SDC4, CD9, BIK, TRIB2, RAMP1, TSPAN4, NPY, MYB, TFPI2, CD52, SORBS2, CDC20, ATP5MC2, MYBL1, NRGN, IMPDH2, CDC42EP3, PHLDA1, CHKB, RRS1, PAN2,
MSLN, PPP3CA, TMEM158, TSC22D1, LYPLA1, H2AC25, PRKAR2B, STEAP1, CSRP1, CIRBP, SKIC8, WFDC2, NLRP2, SHMT2, PRKCB, CDCA4, SH3BP4, MRPL19, SHTN1, KRT19, ADO, RGS10, SATB2, ACTN1, CAMK2N1,
NUCKS1, CNPY2, TOX, BASP1, MICAL2, FIS1, ENC1, PDE9A, ZBED2, TST, CLDN7, BANF1, CLEC11A, TIMP1, MLPH, PHLDA2, PRUNE2, SNHG32, FKBP11, CARHSP1, CLDN3, NDN, GUSBP3, NVL, ICA1,
FST, ELF3, RARRES2, GPX1, FZD5, OXLD1, SCAND1, SLC4A4, CAMKK2, GARS1, TIMM9, ELOVL6, HMGB2, ITGA3, AUTS2, NUDT11, CXCR4, TMBIM4, DUT, TGM2, GTF2H3, MYL6B, SLC44A4, KRCC1, MSRB2,
PRKCA, R3HDM2, CDK1, MPV17, RHOBTB3, NPIPB3, ZDHHC4, CTBP2, KRT7, CYBA, CBX5, OARD1, COMP, GRB7, MRPS16, DUSP6, NUSAP1, TPSAB1, TRIOBP, RFC2, TRIM8, POMZP3, CPM, MRPS18B, RIPOR2,
RNF41, CAB39, ID1, LSM7, KLF11, UBE2C, CKS2, ZNF160, KLK3, HES1, H1-0, DGUOK, VPREB3, ERAP2, NME3, ZFAND1, PALLD, GINS1, THY1, DPM3, DCAF10, IFITM3, MGMT, RGCC, ZNHIT1,
COA3, GSPT2, DHRS1, IGF2BP3, TSPYL5, HDHD5, DMAC2L, UGT2B15, RXYLT1, PEX10, BET1, DTYMK, EXOSC4, PTER, TRMT5, AREG, CCNA2, NFE2, CLTA, NSUN5P1, CD1B, RNPS1, MTCL1, NNMT, LSM6,
CRIP1, CBR4, SULF1, PDE4DIP, MUC4, SH3BGRL, CD1D, JCHAIN, LARS1, ARMCX2, NPM3, BAIAP2, IGFBP4, KLK2, LSM4, CIT, FAM86B1, HMGA2, PTPRK, TMPRSS2, CRIP2, ATIC, ZNF652, VEGFA, TCL1A,
ARPC1B, SCG5, TMEM243, MZT2A, CD1E, ESD, E2F5, APEX1, MET, MRPL23, IRS1, ATXN10, HMGN2, TMEM223, DOP1B, EPHA4, RACGAP1, ADORA2B, HMBS, EHF, PDGFC, SUCLG2, ACP3, GATA2, BCL2L1,
MAL, EFNB2, MAGEA3, IL32, TOR4A, COG7, SH3TC1, LSM2, SNRPD1, MYCN, PMM2, FEZ1, HAUS4, POLE2, NDUFA7, MTARC1, PLAU, TTPAL, CAVIN3, SET, CST1, NIF3L1, NPAS2, NUP37

Set: PSMB2
proteasome (prosome, macropain) subunit, beta type, 2. The proteasome is a multicatalytic proteinase complex with a highly ordered ring-shaped 20S core structure. The core structure is composed of 4 rings of 28 non-identical subunits; 2 rings are composed of 7 alpha subunits and 2 rings are composed of 7 beta subunits. Proteasomes are distributed throughout eukaryotic cells at a high concentration and cleave peptides in an ATP/ubiquitin-dependent process in a non-lysosomal pathway. An essential function of a modified proteasome, the immunoproteasome, is the processing of class I MHC peptides. This gene encodes a member of the proteasome B-type family, also known as the T1B family, that is a 20S core beta subunit. Multiple alternatively spliced transcript variants encoding distinct isoforms have been found for this gene. [provided by RefSeq, Dec 2010] (NCBI Entrez Gene Database, 5690)
Link: https://ncbi.nlm.nih.gov/gene/5690
